LJP005 HCC515 24H-linsitinib-10
Homo sapiens, Enrichr library LINCS L1000 Chem Pert

Set type: genes differentially expressed after treatment with a drug or compound
Resource: https://clue.io/

Up-regulated or higher (43):
- KIZ (kizuna centrosomal protein)
- MAFF (MAF bZIP transcription factor F)
- CYP1A1 (cytochrome P450 family 1 subfamily A member 1)
- MYLK (myosin light chain kinase)
- ANPEP (alanyl aminopeptidase, membrane)
- MTSS1 (MTSS I-BAR domain containing 1)
- GPX1 (glutathione peroxidase 1)
- CRIP1 (cysteine rich protein 1)
- KLF6 (KLF transcription factor 6)
- TP53I3 (tumor protein p53 inducible protein 3)
- CD36 (CD36 molecule (CD36 blood group))
- CCL2 (C-C motif chemokine ligand 2)
- VDAC1 (voltage dependent anion channel 1)
- COLEC12 (collectin subfamily member 12)
- ZBTB20 (zinc finger and BTB domain containing 20)
- HOXB2 (homeobox B2)
- USP6NL (USP6 N-terminal like)
- HMOX1 (heme oxygenase 1)
- THBS1 (thrombospondin 1)
- SLC1A1 (solute carrier family 1 member 1)
- CEP57 (centrosomal protein 57)
- DHRS3 (dehydrogenase/reductase 3)
- CEACAM5 (CEA cell adhesion molecule 5)
- RAP1GAP (RAP1 GTPase activating protein)
- NID1 (nidogen 1)
- GREM1 (gremlin 1, DAN family BMP antagonist)
- PHLDA1 (pleckstrin homology like domain family A member 1)
- CDKN1C (cyclin dependent kinase inhibitor 1C)
- NQO1 (NAD(P)H quinone dehydrogenase 1)
- H2AC6 (H2A clustered histone 6)
- TMT1A (thiol methyltransferase 1A)
- MAOA (monoamine oxidase A)
- NEBL (nebulette)
- SMAD3 (SMAD family member 3)
- TIPARP (TCDD inducible poly(ADP-ribose) polymerase)
- TGFBI (transforming growth factor beta induced)
- DCLK1 (doublecortin like kinase 1)
- VAT1 (vesicle amine transport 1)
- RNF128 (ring finger protein 128)
- PDGFD (platelet derived growth factor D)
- PSCA (prostate stem cell antigen)
- CYP1B1 (cytochrome P450 family 1 subfamily B member 1)
- FNBP1L (formin binding protein 1 like)

Down-regulated or lower (24):
C4BPA, CCL20, CCND2, CD44, DLK1, EFNB2, ESR1, FGG, GJA1, HLA-DRA, IFITM1, IGFBP3, LAPTM4B, LTF, OAT, OLFM4, PLCB3, RFC3, RGS2, RUBCNL, SHCBP1, TLR4, UFM1, ZEB2
